Organism: Homo sapiens
Source: Harmonizome dataset NIBR DRUG-seq U2OS MoA Box Gene Expression Profiles
Set type: drug perturbation
Association: gene-drug perturbation associations by differential expression of gene following drug perturbation
Measurement: gene expression by RNA-seq

Increased expression (44):
BLOC1S1 OLFML3 APRT PHPT1 RNF181 GSTP1 PRRX2 NDUFA11 NDUFB10 ELOB ARHGEF39 NAA38 PSMD12 TRMT112 TBCB LGALS1 APEH RPL28 RPS15 RPL37A COX8A PAFAH1B3 EIF5AL1 SERP1 RPL18A
RPL41 SSR4 MICOS13 PPDPF ARHGEF25 IGFBP1 COX6B1 GUK1 GADD45GIP1 FAU NDUFS7 NPLOC4 NF2 ZNRD2 POLR2I C1QTNF2 BCL7C MFAP2 EXOSC10

Decreased expression (13):
- ACTG1 (actin gamma 1)
- RPS20 (ribosomal protein S20)
- NFKBIA (NFKB inhibitor alpha)
- TPM1 (tropomyosin 1)
- YBX3 (Y-box binding protein 3)
- PRAME (PRAME nuclear receptor transcriptional regulator)
- MAGED1 (MAGE family member D1)
- PGK1 (phosphoglycerate kinase 1)
- EIF3I (eukaryotic translation initiation factor 3 subunit I)
- SF3A1 (splicing factor 3a subunit 1)
- SAV1 (salvador family WW domain containing protein 1)
- SF1 (splicing factor 1)
- TPT1 (tumor protein, translationally-controlled 1)

Gene list: BE-47-IP08_0.1uM
Dose=0.1uM, Acifran, GPR109A agonist targeting HCAR2 (Novartis, 51576)
Link: https://pubchem.ncbi.nlm.nih.gov/compound/51576
